# S1PR5

Organism: Homo sapiens
Source: Harmonizome dataset LINCS L1000 CMAP CRISPR Knockout Consensus Signatures
Set type: gene perturbation
Association: gene-gene associations by differential expression of gene A following perturbation of gene B
Measurement: gene expression by L1000 assay

sphingosine-1-phosphate receptor 5. The lysosphingolipid sphingosine 1-phosphate (S1P) regulates cell proliferation, apoptosis, motility, and neurite retraction. Its actions may be both intracellular as a second messenger and extracellular as a receptor ligand. S1P and the structurally related lysolipid mediator lysophosphatidic acid (LPA) signal cells through a set of G protein-coupled receptors known as EDG receptors. Some EDG receptors (e.g., EDG1; MIM 601974) are S1P receptors; others (e.g., EDG2; MIM 602282) are LPA receptors.[supplied by OMIM, Mar 2008] (NCBI Entrez Gene Database, 53637)

Increased expression (250):
RGCC, RB1, TACSTD2, SIRT3, IFI27, IFI44, RCBTB2, H2AC6, CHST15, IFIT1, RGS5, TBX2, CSTA, ABHD4, MX1, ANXA3, ALOX5, KRT5, S100A2, CD9, TUBB2A, AREG, IFI44L, IL1RN, BEX4,
CEACAM6, CTNNAL1, CXCL8, ADM, JAG1, ADGRF5, RHOB, MGP, LPAR6, TNFSF10, DEFB1, EGR1, SC5D, ACTA2, LAMP3, ID3, EVI2A, YPEL5, PLVAP, IGFBP5, GIMAP4, GNAS, KRT14, CLEC7A, S100A7,
LYZ, CD93, COBLL1, SLC25A46, GOLT1B, SLC31A2, LYPD1, KCTD12, PMAIP1, MYO1B, RIT1, CSRP2, CDH6, GULP1, CLEC2B, BGN, ARG2, CXADR, S100A8, FRS2, PGD, THBS2, CEBPA, NCF2, KDM5D,
COXFA4L2, NR4A2, ESM1, CPE, INHBB, CEMIP, PLEKHM1, RASGRP3, PTPRO, CX3CL1, MICB, DDIT3, BLNK, MSMO1, GALNT14, VWF, DNAJB9, MEF2A, S100A9, BIRC3, NMU, RSL1D1, HDAC9, CLEC4A, GOT1,
CHAC1, STK39, CNPY3, LYST, H2BC5, SYNPO, MAL, CD52, IFT57, GGH, SPRR1B, SPRR3, KRT15, HSPA6, CXCL10, IFIT5, SLC12A7, SPRR2B, JUP, GRB7, EIF1AY, GUSBP3, SERTAD2, ERG, EXOC5,
CMAHP, MXI1, PLK2, SMCO4, ELL2, FLT1, ALDH5A1, C5AR1, G0S2, COL1A2, GCA, A2M, FRMD4B, OAS1, ARHGDIB, RSAD2, EIF5, AKAP9, KLK10, UBE2L6, USP15, GUCY1A1, POSTN, CDKN1A, IFI6,
RIGI, GALNT6, PRPF4, SCEL, GPX3, COL11A1, IDH1, BBLN, RNF141, FZD4, LY96, VAMP7, SH3GLB1, OGA, AQP1, ATP10D, ITGAM, FOXC1, BANK1, PPP1R3C, EMP1, SUSD4, RNF5, NPL, RAB11FIP1,
HEY1, RPS4Y1, DYSF, FXYD2, APOLD1, ME2, FABP7, GSTM3, ABCG1, KL, UBASH3A, TIGAR, STAT1, USP25, CDH5, RRAGD, DEPP1, MAFB, FERRY3, CD69, ANGPT1, PICALM, CYP4B1, WIPI1, NUDT4,
NOTCH3, EFNA1, RHCG, SARS1, CANX, EGFL6, CALML3, KCNJ8, TMEM140, NAGK, SPRR1A, CETN2, ATF7IP, SHB, CRISP3, ARNT2, TUT7, IL6ST, CAPRIN1, MNDA, CS, IDS, RNASE6, DNTT, CAMK2N1,
NIBAN1, NFKBIE, HLA-DQA1, TRIB3, NQO2, IFIH1, OSER1, TAF7, NDFIP1, SSR3, PEG10, SCARB2, MARCHF7, KRT18, STX12, ATP6V1C1, IFRD1, MID1IP1, DAD1, PKP1, DCTN4, TUBB2B, SH3TC1, ISG15, NFATC3

Decreased expression (250):
SFRP1 GRIA2 TLCD3A TFF3 C3 SRC PEG3 AGR2 GOLGA8A TGFBR3 PBX1 APOD HEPH HPGD CD320 CA12 CDC20 PLP1 LAPTM4B TFF1 STK10 OSR2 DEPTOR TMEM158 ACSL5
NTS MFAP5 MT1M FCGBP KIF20A RUNX3 ALDH1A1 PTP4A2 HOXA11 HOXA10 NEFH MUC5B PUF60 AMH BASP1 ESR1 NKG7 LMNB2 ISLR SUV39H1 SLC38A1 SFRP4 PDGFRA MYO5C SCG5
LGALS13 ADI1 PLK1 TENT5A DCLK1 SCGB2A1 SLC4A4 HSD17B2 MFHAS1 SPRY2 CXCL12 GABRP CD81 OGN MUC16 ABCA8 SLC75A1 MBOAT2 CREB3L1 TARP ICMT FBLN5 PRDX2 TNFRSF25 NT5DC2
ANPEP ADAMDEC1 SI BIN1 MAPKAPK5 DLK1 GUSB MT1E KRT7 PPARG PDZRN3 PTGDR TNC MT1F PENK CALB1 MGLL C1R RNPS1 MLPH CHRDL1 MCUB ITPR3 PTGDS SDF4
SPON1 PIM1 PLCE1 GREB1 MYBL1 CLCA1 UGT2B17 C8orf33 SEMA4C SMC1A MATN2 XYLT1 CCL5 CFH PIR CERK AMIGO2 ARPP19 CXCL5 PROCR ASRGL1 PCSK1 ACTC1 CNTN1 BMPR1A
E2F2 GNLY IL33 PLOD2 SLC27A2 EML3 CYC1 GOLGA8H SMTN GLB1 NLRP2 METRN S100P PLCB3 AGT STUB1 TRIP6 GZMB WNT5A KANK1 MBL2 UST RBPMS INSM1 PLPP2
LTBP4 AKAP7 SLC26A2 NANOG COL4A6 CHST2 DES HMG20B TMEM255A HNMT STK26 FOXL2 MDK NME3 CAPN6 NOVA1 DGKZ PTCH1 TNS3 HELLS KANK2 DNMT1 STAT4 VIM GTSE1
TIMP1 KLRD1 VLDLR KCNE4 PLTP APOC1 TSPAN4 TGFB1I1 GPRC5B LGR4 KCNMB1 ZNF91 ZBTB38 PRF1 MAN1C1 RELB SUCLG2 EIF3B USP11 ABLIM1 CYBA PIP4K2A PACSIN3 CCR7 FIS1
SNAP25 PLA2G2A NLGN4X DDR2 SCGB1D2 MARCKSL1 SERPINA6 FBN2 PMP22 LSS CLU MAGED1 TIMP4 EFHD2 ABCB1 IGFBP6 ELP5 DPP6 RAB27A SUB1 MRPL16 BAG2 TCIM GNAL AK4
DHRS2 MMP19 CD8A ITK THEM6 NAP1L3 RFTN1 P4HTM AKAP8L TBL1X RARRES1 PDGFRL MCM7 PPIC ELAPOR1 EXOSC4 ILF3 IL7R GPX2 TXNIP SCRIB GNA14 PDLIM5 EXT1 CDH17

Link: https://ncbi.nlm.nih.gov/gene/53637
